FOXA3
Homo sapiens, CM4AI KOLF21J CRISPRi Gene Perturbation Atlas, Harmonizome

Up-regulated genes (188):
ACKR1, ADAM11, ADAR, ADH1A, ADM5, ADNP, AGXT2, ANGPTL6, ANP32B, APLN, AQP4, ART1, ASB15, ASB17, ASCL3, ASIC4, ATG10, ATG4D, ATP2B3, C15orf62, C6orf58, CATIP, CBLN2, CCDC15, CCDC178,
CDH9, CDKN2B, CECR2, CGB7, CHRNA10, CHST5, CLCNKA, CLEC6A, COL6A5, CRAMP1, CTDNEP1, CYP4A22, CYS1, DCP1A, DCST1, DMBX1, DRC7, DYTN, ENTPD8, EZR, F2, FASTKD2, FBXL8, FBXO40, FDXR,
FKBP1C, FOXD1, GALNT15, GATA1, GJB2, GNAI3, GPR27, GRXCR1, GSTT2, GSTT2B, GUCY2F, H4C14, HAPLN2, HBG2, HK3, HNF4G, HOPX, HTR4, IFITM10, IL2RG, ILDR2, INSRR, IP6K3, ITGA8, KL,
KPNA1, KRTAP5-6, LIPC, LPA, LY6H, LYVE1, LYZ, LYZL1, MAGEA12, MAPK1, MARK4, MCCD1, MMUT, MOCOS, MRFAP1, MS4A5, MYMK, NANOGNB, NDST4, NDUFAF1, NR2F1, NTN5, NXNL1, NXPE1, NXPH3,
OR2AG1, OR4D9, OR52P1, OR5A2, OR5P3, OSTN, OTOP3, OTUD6A, PADI2, PCDH9, PCDHA6, PENK, PITX2, PIWIL1, PKD2L1, PML, PNPLA1, POLDIP3, PON2, POPDC2, POTEI, PRDM12, PRG3, PRR4, PRSS22,
PRSS50, PTPN14, RAI2, RHPN2, RNF17, RNF216, RNF224, ROR1, RTBDN, S100Z, SELPLG, SEMA6A, SHISA2, SLC16A6, SLC25A42, SLC2A2, SLC38A3, SLC46A2, SLC6A13, SLC6A18, SMIM34, SOAT2, SOWAHB, SPATA22, SPINK9,
SPRR1B, SSNA1, STYXL2, SYT1, TACR2, TARM1, TAS1R1, TBC1D31, TDRP, TGM5, TLDC2, TLR1, TMEM167A, TMEM184C, TMEM31, TMPRSS4, TNFSF10, TRPM5, TSR2, TTC24, TUBA4B, UMOD, UNC45B, VN1R1, WDR93,
WFDC6, YIPF7, ZNF134, ZNF189, ZNF229, ZNF285, ZNF32, ZNF346, ZNF518B, ZNF534, ZNF562, ZNF726, ZNF728
